Organism: Homo sapiens
Source: Enrichr library LINCS L1000 Chem Pert
Set type: genes differentially expressed after treatment with a drug or compound
Resource: https://clue.io/

Up-regulated or higher (29):
ADH5, ASRGL1, C5, CALY, CCR9, CDHR1, CENPS, CMPK1, CPNE3, DICER1, ERLIN1, HESX1, IGFALS, KIF22, KNL1, NPHP4, PLSCR2, PTK2B, RIMS2, SEC63, SERPINB3, SLC29A1, SNCA, SOD2, SPINK2,
SPPL2B, SRC, SRPK3, ZSCAN12

Down-regulated or lower (20):
- AAK1 (AP2 associated kinase 1)
- ALMS1 (ALMS1 centrosome and basal body associated protein)
- AP3S2 (adaptor related protein complex 3 subunit sigma 2)
- ARL6IP4 (ARF like GTPase 6 interacting protein 4)
- ATP2B1 (ATPase plasma membrane Ca2+ transporting 1)
- BHMT2 (betaine--homocysteine S-methyltransferase 2)
- EED (embryonic ectoderm development)
- EIF5A (eukaryotic translation initiation factor 5A)
- ELOC (elongin C)
- FGFR3 (fibroblast growth factor receptor 3)
- HFE (homeostatic iron regulator)
- HOXA10 (homeobox A10)
- ITGA8 (integrin subunit alpha 8)
- LEPR (leptin receptor)
- NPRL3 (NPR3 like, GATOR1 complex subunit)
- PNMA2 (PNMA family member 2)
- RAB11FIP2 (RAB11 family interacting protein 2)
- RECK (reversion inducing cysteine rich protein with kazal motifs)
- SOS2 (SOS Ras/Rho guanine nucleotide exchange factor 2)
- SRPRB (SRP receptor subunit beta)

Gene list: CPC019 PC3 6H-BRD-K64366758-10.0
